Organism: Homo sapiens
Source: CM4AI KOLF21J CRISPRi Gene Perturbation Atlas, Harmonizome

Up-regulated genes (218):
KCNH3, MIA, CLEC4F, TMEM108, TXLNB, KRTAP5-2, CPLX3, PCDH9, NRL, P2RY8, TBXA2R, OR2F1, IRF7, CIMIP2C, UNC13C, TMEM191C, TMPRSS15, DDX10, TAFA3, CDKL4, TRMT11, TMPRSS11A, CALCA, HSF4, KISS1,
DNAJB13, PCDHGA11, SLC49A3, SOHLH1, CFHR3, GPAT2, COMP, ZNF75A, FAM81B, SGSM1, ATG4D, GH2, PAFAH1B3, HERC1, SDSL, CHRNB2, LPAR5, PLK1, RNF113B, SLC17A6, ZBED3, HMGCLL1, FOXC1, ERBB3, PSG8,
CCDC43, CD5L, MYO16, PRLHR, RSBN1L, ANXA1, PLA2G5, TMEM120A, NPIPB8, NPIPB9, CLDN24, YAE1, TPRX1, STMN3, KCNJ8, SNTN, RNF222, MAP1LC3C, SHCBP1L, HAPLN2, NDUFAF5, PRSS55, POLR2J, HSPB2, PTGFR,
EBLN1, FABP12, KLHL35, TBC1D9B, FZD3, SPX, WEE2, CCR8, GPAT4, REN, ZNF831, PRSS57, C9orf43, MTREX, ASTL, TEX46, GPR149, C20orf204, CD274, LIN54, SLC71A2, PCDHA8, SOWAHA, FAM177B, ITGAL,
PKP3, XCR1, SPATA32, CIMIP2A, MRPL27, VGLL2, IGDCC4, PHF14, CST11, ZNF714, NIPAL2, ULBP3, TRIM29, SLC25A41, CFAP206, LCP2, PYGO2, BHLHA9, CFAP144, NOX1, TLK2, SSTR1, NDUFAF1, KLLN, RAD51AP2,
FIMP1, NRM, GPR132, PLIN1, TMEM176A, GMNC, ACSL5, TSLP, PATE1, CIMIP2B, NR2F1, PHF5A, GLUD2, HBG2, MYL4, TCP11X2, PROM1, RSPH4A, LAMP3, PFAS, KBTBD3, PLGLB2, TLDC2, FARS2, AMDHD1,
TMEM40, LIG4, ALB, STRC, HIC1, RFX6, LAPTM4A, H3C14, LYL1, GATA4, DIPK2B, SHOX2, PMM1, LCMT1, PCDHGC3, NPFF, SLC35F3, PPP1R16B, GDF7, FGF19, CNTN6, NPIPB7, RBM20, HCLS1, KIF2B,
HHEX, RPS6KA1, AIRIM, MINAR2, SH3PXD2A, AMIGO3, SIRPG, PF4V1, GPR101, TNFRSF19, SPI1, GBX2, DKK2, DTHD1, HRNR, PVRIG, ZNF708, PPY, SOAT2, PNPLA1, LRRC9, DMBX1, MATK, PDE6C, OR13A1,
IL17RA, CDH10, PATE2, MPP4, SYTL5, SLC22A13, LCN15, PAGE4, C1orf52, PSME3IP1, MAG, PRSS22, EGF, C15orf62, IL36R, CTU1, TTBK1, KCNJ9

Silenced gene: LAP3
